BA-74-EG74_0.01uM
Homo sapiens, Harmonizome dataset NIBR DRUG-seq U2OS MoA Box Gene Expression Profiles

Dose=0.01uM, Cardarine, Insulin Sensitizers;PPARdelta Agonists targeting PPARD (Novartis, 9803963)

Link: https://pubchem.ncbi.nlm.nih.gov/compound/9803963
Set type: drug perturbation
Association: gene-drug perturbation associations by differential expression of gene following drug perturbation
Measurement: gene expression by RNA-seq

Increased expression (6):
KRT18, FKBP1A, PPDPF, CDC20, UBE2C, RPL28

Decreased expression (2):
PRPSAP1, ESPL1
